Organism: Homo sapiens
Source: Enrichr library L1000 Kinase and GPCR Perturbations
Set type: genes differentially expressed after knockdown, knockout, mutation or overexpression of the named gene
Resource: https://clue.io/

Up-regulated or higher (300):
FXN, LRRN2, TAOK3, KCTD3, CCNT2, CABP1, MSC, GREB1L, DGKQ, TRMT1, PLCB1, KRT37, FIP1L1, RIC8B, ZNF384, PCDHA2, AAK1, LFNG, YIPF3, ST6GAL1, ARF6, PRKCH, ASH1L, CBR3, TMEM214,
ATP2B3, APBA1, ATXN2L, NUDT11, SLC38A3, PRKAG2, RALGDS, LINC01711, STAG3L4, TADA2A, NXPE4, ZSCAN32, RNF208, ARHGAP35, NEU3, RNGTT, ATG10, GRIA3, BICRAL, KLHL28, CD209, DOLK, NEUROD4, KCNC3, RBM4B,
H2BC13, PDIA4, POP1, AMACR, PCDHB3, SMYD2, ADRB3, CPQ, CDH20, KSR1, LZTR1, MYC, UPF1, MAPK8, ATP6V1G2, EPHA3, MRGBP, ASF1B, RPP38, OSGIN1, SEMA4G, SEC14L1, EIF3M, DTX2P1-UPK3BP1-PMS2P11, PPARD,
GZMM, LINC00472, MED27, DIRAS2, CNGA3, SLCO1C1, WASHC3, ART4, CIITA, ADAM20, NR6A1, TLR6, KRT38, ACOX2, PPP1R12B, MAU2, CORO1B, PCDHA5, FUT5, PKLR, MIA2, PIGK, LRRC37A4P, STAMBP, SPOUT1,
ZNF571, RIPK1, PAX8, ANGEL1, MTNR1B, TTF1, ULK4, WDR70, ZNF592, PRKAB2, APOC4, AP5S1, SLC17A9, SFPQ, CNOT9, PCDH1, UBQLN2, CAB39L, H2BC14, MED16, PDE11A, MYLK, TRIO, KIF5C, C2orf72,
ZMYM5, BAZ2B, CHCHD7, PNMT, TESMIN, ABHD6, HEXIM1, NEUROD6, TRPC2, TAT, SERPINB13, WWP2, TGFBR1, KLHL11, ADAM22, ELK1, HRH2, ULBP1, CLEC1A, AQP8, SIKE1, FRMD8, MAP2K5, DMWD, NUP85,
NTRK3, PAX7, APC, CDKL2, PSMB4, EIF1, SAFB, SULT1B1, TBC1D1, CD7, DRD4, ZC3H11A, SSH3, RGS10, PDCD1, NPY1R, BAIAP3, RWDD2B, WASF1, GLRA2, NSG2, PARL, DCLRE1B, HEMK1, CDK4,
GMEB2, PCDHGA9, FBRS, ATF7, PCNX4, ZSWIM1, CXCR3, ALG3, BIN3-IT1, GNL2, HNRNPU, ANKRD26, EBNA1BP2, H4C5, PDE7B, ZBTB18, LSM6, NEDD9, DCAF1, MCHR1, HDHD3, BAGE, GDF11, HLF, AIRIM,
C12orf43, ZBTB20, PCNX2, ZNF770, PXMP2, BSN, FSTL4, PPFIA2, DMAC2L, ZKSCAN4, TRAF3, MRPS14, BBS9, TAF6, PDHX, CYP3A43, HS6ST1, CCNH, AOAH, SERPINA4, PECAM1, P2RY4, CALML5, TNR, BUD31,
CEP97, PES1, KRR1, MMP14, SCNN1B, TXNL4B, CD226, BEST2, VAPB, SRRT, CGREF1, RHOBTB1, AKAP6, NACA, TOMM20, BRF1, TBX10, RALGAPB, MYRIP, FAF2, IL21, MINK1, GDF9, ADAM28, SRP19,
TLL2, UTP20, ARK2N, C3AR1, JRK, ZKSCAN1, EIF3H, ASIP, RGSL1, EFR3B, SSX3, DKFZP434A062, ZNF460, ZCCHC14, ERC2, PTPN9, CCDC7, NHLH1, KRT6A, KIF20B, NELL1, RPL14, EIF4EBP1, MAPKAPK5-AS1, PAPPA2,
SECTM1, RPL24, ANXA9, PRDM1, ASB1, DNPEP, NPIPB3, ESF1, HTRA1, TTLL5, HHAT, KCNIP1, JUND, CEACAM5, CLN8, ARID4A, C22orf46P, CLCN2, MDM4, ABAT, MAP2K2, PSMB1, C14ORF56, RNFT2, TTC22

Down-regulated or lower (300):
AASS, ABCB4, ABCC8, ACE2, ACIN1, ACOXL, ACTR1B, AGK, AHCYL1, ALPI, AMPD2, ANKRD53, ANP32A, ANP32E, APH1A, ARHGAP44, ARHGEF5, ARL1, ARRB1, ATMIN, ATP6V0E1, ATP8B2, AVPR2, AZU1, BANF1,
BCKDHA, BFSP1, BNC2, BRCA2, BTBD7, BTC, BTD, C11orf58, CACNA1F, CACNA1S, CADM3, CADPS, CARS2, CAV3, CCAR2, CCDC33, CCDC51, CDX4, CENPI, CENPM, CEP104, CEP41, CFTR, CHIA, CHRNA4,
CINP, CMA1, CMC4, CNKSR1, COL17A1, COQ8B, CPLANE1, CRYBB2, CRYBG2, CSNK2A1, CSRP1, CTTN, CUTA, CYP39A1, DAD1, DENND4B, DGCR11, DHDDS, DLX2, DLX4, DMPK, DNAJB2, DNAJC16, DNM1L, DNMT3L,
DPYSL2, DSC3, DUSP3, EFCAB6, EFCC1, EFHC2, EIF1AX, EIF5A2, EN2, ENPP4, ERBB2, EXOC6B, FBXW4, FDPS, FOXB1, FOXD3, FOXL2, FRMD1, GABARAPL3, GABRG3, GDI1, GJB3, GLRA1, GLT8D2, GMPR2,
GNG13, GOLGA8B, GPR32, GPR45, GRAMD1C, GRIP1, GRM8, GSC2, GUK1, H3-4, HAUS7, HCN2, HEPH, HERC3, HES2, HOXD12, HOXD3, HSD17B14, HSPA8, IBSP, IDH3G, IFNA2, IFNGR2, IFRD2, IGF2R,
IKBKG, IL10, IL10RB, IL12RB1, IQSEC2, IRF1, IRS4, ITSN1, JMJD6, KCNH1, KCNK15, KCTD17, KIF11, LAMTOR5, LILRP2, LMCD1, LOC100130354, LOC100507164, LOC92249, LPAL2, LRIT1, LSM12, MAGIX, MAGT1, MANBA,
MAPRE1, MBD4, MCUB, MCUR1, MECP2, MIIP, MIP, MIR622, MKLN1, MLL4, MRM1, MRS2, MSI1, MUSK, MYH15, MYL4, NAPA, NCAPH2, NCK2, NDUFS8, NECAP1, NEUROG2, NMRK2, NMUR1, NPTXR,
NRL, NRXN1, NSDHL, NTN1, NUDC, OR7A10, OR7E19P, OSBP2, OTOR, OTUD7B, OVGP1, P2RY1, P4HB, PADI4, PALMD, PCBP1, PCYT1B, PDE1B, PDE6D, PDLIM4, PFKFB4, PGAM1, PIK3C2A, PITX2, PLPPR3,
PNISR, PNPLA3, POF1B, POLH, PPFIA4, PPP2R2B, PPP2R5D, PPP6C, PSMB5, PTP4A2, RAB40C, RASGRF1, RASSF7, RBCK1, RBM4, RBPJL, RDH8, RECK, RGR, RHBDD3, RIC3, RIPK2, RIPOR2, RNF111, RNF216,
RNH1, RPL10, RPLP0, RPS2, RPS23, RPS29, RPS6KA1, RSRP1, RUNX1T1, RXFP3, SBSPON, SCIN, SCRT1, SEMA3B, SETD1A, SFI1, SHISAL1, SIRT3, SLC15A1, SLC25A22, SLC2A3, SLC6A15, SMARCD3, SMIM7, SMR3A,
SNRNP27, SPATA20, STAG2, STK26, STXBP3, SUCLG1, SULT2A1, SYP, TACR1, TAF10, TAGLN2, TBCE, TCEA1, TCP11, TGM1, THAP11, TLN2, TM4SF4, TMEM164, TMEM222, TNFAIP2, TNFRSF10D, TNNC1, TPT1, TRIM28,
TRIM3, TRMT61A, TRNAU1AP, TRO, TRPM6, TSGA10, TSPO2, TTF2, TUBGCP2, UBASH3A, UBE2L3, UBE3C, UNC93A, USP6, UTF1, WDR4, WDTC1, WNT8B, YAP1, ZFR2, ZMYM4, ZNF202, ZNF207, ZNF446, ZSCAN26

Gene list: GABRB3 knockdown 96h HT29
